Organism: Homo sapiens
Source: Harmonizome dataset LINCS L1000 CMAP Chemical Perturbation Consensus Signatures
Set type: small molecule perturbation
Association: gene-small molecule associations by differential expression of gene following small molecule perturbation
Measurement: gene expression by L1000 assay

Increased expression (226):
AGL, ZNF395, DYSF, PSMD5, PRDM14, ELL, JUNB, KLF7, ZFAND3, EGR1, IL17RA, HTRA1, EPHX2, PADI4, ZFAND5, SATB1, TSC22D2, SPARC, EFHD2, CACTIN, SLC12A6, GRB10, SNX7, ADGRE2, INTS3,
PCBP2, KDM6B, TNRC6B, CSDC2, MYH9, TRIB2, RAB7A, PPP1R10, CERT1, CLC, PGF, AHCTF1, BID, ZZEF1, CHST7, CHST11, KCTD3, NRSN2, PLVAP, MRTFA, ARSL, SSBP3, LILRA2, AGPAT1, FUBP3,
NR1H2, ABCA1, HSPA9, PCF11, PLEKHM2, OLFML2A, RNF44, ZMYM2, KLF13, MEX3C, HGF, ZBTB7A, GMEB1, KCNA3, CLTCL1, YRDC, PCSK2, CUL3, UBR2, SVIL, BRD1, PCGF3, BSG, BHMT, FOSB,
TLN1, MAK16, GTF3C4, RUSC2, FAIM, RNASE3, LIN28A, SNHG14, ZNF335, MTARC1, SPINK2, HIC2, MKNK2, ZBED4, MYBPC2, UPF1, FRAT2, PPP1R15A, UBXN2B, EP300, MAP7D3, CDC42EP1, TOPORS, MAST2, SNX27,
PAN2, ATP2A3, PRG2, SLC16A2, TLN2, CDK9, TADA3, KDM4C, NLRP3, NCLN, PRDX2, MYOG, SEC63, KPNA4, VIP, CBX4, JUP, ZMIZ1, AKAP6, CORO2B, ZIC3, FOXH1, APBB1, HSF1, UBAC1,
FBXL14, TENM1, SLC39A14, MZB1, HIPK1, CBX7, CENPBD2P, GATAD2A, ISG20L2, ATP11B, SH3GL1, GRIK3, TTLL12, RARA, BRD2, DDX49, SIX6, IGFALS, VASP, SGTA, FNBP1, AKT2, CDR2L, IL1RAPL1, ADGRL2,
TOR1AIP1, MED15, CHRM3, CRYAA, PI4KA, LIPG, MGAT4C, AASS, SLC12A2, SARDH, TAC3, BTBD2, TSPAN2, L1TD1, KHSRP, TRHDE, HES1, RPRD2, PPIB, USP2, PABPC4, UBE2G1, SAFB2, SNAI1, GIT2,
PIK3R2, TNFRSF17, APOBR, RGS16, SSBP2, IL1RAPL2, TULP2, FAM13A, ZXDC, MAPK14, GNE, RAP1A, DNAJA1, GKN1, DTX3, PPP1R11, FBXW2, TIMP3, ABL1, DUOX2, RCVRN, FBXO28, MAP2K3, FABP2, PRMT2IP,
PLD3, NMRK1, ATP5F1D, APOBEC2, KLHL21, PPP2CB, HEBP2, CCND2, TIMM44, SLC36A1, CBLL1, ARSA, RGS5, DUSP22, KBTBD11, ZNF668, LDB2, VPS37B, AQR, DBP, PITX2, EDNRB, PWWP3A, DSCAM, SUPT6H,
ZBTB7C

Decreased expression (242):
HLA-DRB6, RAE1, HLA-DMA, FAT1, LCMT1, MDK, KIF5C, AKT1, RNASE1, DDX52, GK3, GPR143, MRTFB, TMEM9B, PLA1A, SCUBE2, ZNF606, PSMD13, ATP6V0E1, CASP4, CRYZL1, GCNT3, TAS2R13, SEMA4F, WIF1,
CLUL1, CENPX, SFMBT1, SNX13, SULT2B1, HS3ST1, MBD5, GPD2, ZC2HC1C, CSTF1, PIR, ZNF226, MYLK3, PRSS22, COPS4, BCAS1, IKBKB, HLA-DPA1, TYMS, C3, ZNF112, ARNT2, PSMA4, ZBED5, OR7E24,
POLR2G, HLA-DMB, NSF, ALOX5, NIT2, PRKAA2, BLVRA, DCTPP1, ABCC4, ZNF337, PSMC1, PRKD1, SLC24A1, ANKRD26, SCGB1A1, KATNBL1, PGR, IRAK4, CASP6, RBBP7, ZNF629, LACTB2, IFT52, ASCC1, ZDHHC4,
CHAD, FUT2, ABCA3, SERPINA1, DSPP, CDK5RAP1, ADAM28, LARP7, F13A1, ZNHIT3, LRRC36, POP4, ACSF2, TALDO1, EFEMP1, VSIG4, CCT6A, TMEM62, MLH1, METTL9, NPAS2, SPINK5, LYRM1, TDP1, NEDD4L,
LINC00472, RANBP17, GNPTAB, PON2, AIMP2, PPCS, NUDT6, GSS, ULBP1, RRM1, PDCD6, TMEM165, RELN, NAAA, HADHA, RNLS, L3MBTL1, RFX3, ACSL5, TLR2, SNHG32, FN3KRP, METTL18, ZSCAN16, PAX2,
HLA-DQB2, VAMP8, COASY, C4BPA, DCPH1, SLC35D2, PSMA2, CD151, TP53I3, XPA, H2AJ, TCIM, AGMAT, BICDL1, ZNF280B, PSMA6, FBXO22, GEMIN2, SHANK2, SEC22A, ANOS1, TMCO1, RHBG, ENDOU, RUFY1,
WNT2, C11orf58, RLN1, DECR1, GPR171, LSM8, ELOVL1, QSER1, IRS1, FRK, DPY19L4, PSMB1, CLIC5, LRRC42, EXOSC7, CENPU, RAB5IF, ACKR4, TTC39A, GNAL, PEX3, GRIA2, PSMC6, SLC5A7, ECH1,
CGA, QRSL1, ZNF7, ACVR1, SLC44A4, WFDC2, SOHLH2, PAAF1, ROR2, CBR3, MTCH2, STMN1, MCTS1, KIF25, S100A4, PPIH, PCID2, ZNF23, TSPAN1, MS4A5, MARCHF1, KCNA4, MKRN3, GABRE, NMT2,
LAMA1, HTATIP2, CCR5, CIB2, VPS41, NIPSNAP1, DCUN1D1, STAMBP, SPAG1, DEPDC1B, IFT54, HEY1, ZNF14, UGT8, VPS26A, RAMP3, ADCYAP1R1, UEVLD, DRAM1, SLFN12, POGLUT1, CH25H, TYR, SLC68A1, HARS2,
POLR3K, FASTKD3, ADRB2, RTN1, PAQR4, MAGI2, POT1, RAN, APOH, TINF2, CRIP1, LINC01565, MEAF6, GPR45, DYNLRB1, PDYN, MME

Gene list: BRD-K69184209
